Organism: Homo sapiens
Source: Enrichr library L1000 Kinase and GPCR Perturbations
Set type: genes differentially expressed after knockdown, knockout, mutation or overexpression of the named gene
Resource: https://clue.io/

Up-regulated or higher (300):
A4GALT, ACAP1, ACE2, ACKR5, ACTR3, ADAR, ADCK2, ADCY1, ADIPOR2, AFG2B, AGRP, AHSA1, ALPI, AOC2, APOC3, APOL2, ARL4D, ARL5A, ASIC3, ASMT, ATF6, ATXN2, AVPR2, AXIN1, BRD7P3,
BTBD18, C14ORF56, CACNB1, CADM3, CAPN10, CASK, CBLB, CBR3, CCDC170, CCDC33, CCDC9, CCIN, CCR3, CCR8, CD160, CD53, CDC42EP4, CDX4, CFAP410, CFAP70, CHPF, CHST5, CIDEA, CLDN17, CLDN9,
COL9A1, COPE, CRB1, CRY1, CSF2, CXCR1, CYP46A1, DCAF4, DCUN1D2, DDIT3, DDN, DENND2D, DGKQ, DHDDS, DHX32, DKFZP434A062, DMAC2L, DOCK6, DTNB, EIF2S2, EIF3J, ESR1, ETNK2, F10, FA2H,
FAM215A, FASLG, FER1L4, FFAR3, FGA, FGF22, FHIP2B, FMO6P, FN3K, FOXJ3, FOXN3, FOXO4, FRAS1, FUT6, GALK2, GAPDHS, GGT5, GOSR2, GPR161, GPR27, GPR31, GRM4, GSK3A, GTF3C4, H2AC18,
H3C6, HABP4, HCFC1, HLA-DOA, HLCS, HOXA1, HS6ST1, HTN3, IKZF1, IL12RB1, IL18BP, IL19, IQSEC3, ISCU, JAK3, JMJD6, KDM4C, KIF3B, KLF13, KLF15, KLF17P1, KLK5, KRT19P2, KRT33B, KRT36,
KRT37, KRT8, LCAT, LIMA1, LIPA, LLPH, LOC100294145, LOC100506571, LOC100506935, LOC157562, LOC399491, LPCAT3, LY6G5C, LY6H, LYRM4, MAP4, MATK, MED9, MOCS3, MPHOSPH10, MT3, MT4, MTCL2, MTG1, MTNR1B,
MTRF1L, MVD, NCR2, NDOR1, NEUROG3, NHP2, NKG7, NKRF, NMUR1, NOP16, NPC1, NPHP4, NPHS1, NR2C2, NR3C1, NSF, NSG2, NUP160, OR1F2P, OR2F2, OR2H2, OR7C2, OS9, OXCT1, PAPPA2,
PARP4, PAXBP1, PCDH1, PCDHA5, PDCD11, PGAP4, PINK1, PITX3, PKDREJ, PLA2G6, PLAAT2, PLCD1, PLEC, PLEKHH3, PLSCR3, PNMA3, PNPO, POLG, POLL, PPFIA1, PRKG2, PRKX, PRR3, PRSS23, PTCH2,
PTGER3, PTGIR, R3HCC1L, RAB27A, RAB3D, RAB40C, RAI1, RASA3, RBFA, RBP3, RCN3, RDH8, REN, RENBP, RETREG1, RFC1, RFX1, RGS14, RHBDD3, RHOT1, RNF13, RNF39, RNF6, RPS12, RSAD2,
S100A12, S100A5, SCAMP4, SCRG1, SEC31B, SEC61B, SEMA6D, SERPINB8, SERPINE1, SIT1, SKI, SLC26A1, SLC26A10P, SLC26A2, SLC6A7, SLTM, SMARCD2, SMIM2, SNX4, SOX1, SPP1, SRSF8, ST6GALNAC2, STAT2, SYT12,
TASL, TBC1D29P, TBCD, TBKBP1, TBL2, TCF12, TMCO6, TMED7, TMEM208, TMEM259, TMEM45A, TNFRSF13B, TREH, TREML2, TREX2, TRIB1, TRIM52, TSKS, TSNAXIP1, TSPAN1, TUT1, TYRO3, UBE2B, UBE2D3, UBE2O,
UBTF, UFL1, ULBP1, URB1, URI1, VDAC1, VPS4B, VPS53, VRK3, WNT6, YWHAH-AS1, ZBTB7B, ZC3H7A, ZCCHC14, ZER1, ZIC4, ZKSCAN5, ZNF14, ZNF384, ZNF446, ZNF507, ZNF646, ZSCAN2, ZSCAN5A, ZZEF1

Down-regulated or lower (300):
ZNF35, ACSL5, TARDBP, OR7A10, SOX3, RPS6KA6, IL17A, RAB3GAP2, EFNA5, VPS28, ANKRD34C, PIGQ, HNRNPU, MAP6D1, TRPC6, DDX56, TMEM115, OR2W1, TAAR3P, APP, ZNF155, HECW1, MGMT, PHF2, GMNN,
ZCCHC4, MAX, NDUFS3, TRAIP, TMCO1, LEPR, EBLN2, VBP1, CDC27, SPHK2, CCDC40, EIF2D, LIPC, GRM8, SLC75A1, SCYL3, KIAA1661, RASSF2, WNT1, DDR1-DT, GLYAT, OR2J2, FOXN1, FAM124B, ADORA3,
CNOT7, ULK4, MTF2, CDC6, IL4, THOC5, ZBTB18, CBL, EPHB2, GDNF, SPPL2B, GDAP2, CYLC2, KIF15, PSD3, PCNX1, RASSF8, NRIP1, NYX, RGS13, PIGV, GABPB1-IT1, ADARB2, GMEB1, CDC20,
SLC25A22, DYNC1I2, CDC25C, RASAL2, PLA2R1, MAT2A, ARMCX4, GUCA1A, ZPR1P1, KCTD17, CYLC1, CDCA8, SOCS7, NRXN1, KIF2C, IVNS1ABP, DUSP3, TRAPPC3, CNIH3, HADHB, LINC00837, FOXI1, CENPS, HGSNAT, NPR2,
LATS1, TP53, MATCAP2, CDC14A, SLC6A4, COL8A1, MED21, SSX7, UBAC1, GFM1, CD300A, ARID4A, VIPR2, HSD17B14, POLD1, MMP27, TSPAN7, ZMYM4, TOPBP1, TUBD1, SLC25A17, PRODH2, ZNF484, RPL7, TIMM10,
SMARCA1, GRHPR, TRIM48, ZNF423, GCM1, NPBWR2, AGR2, GPR135, ECE2, CEP15, ZNF821, LOC145678, WWOX, FRY, PTPN18, NBN, JPH2, ITGA2, OTC, AMOT, KIF22, ZBTB48, API5, SPP2, GOLPH3,
H2BC15, ZBTB3, MAML3, IFNA21, PAEP, SLC9A2, ATOSB, FAM13C, SLC5A4, CENPO, KIAA1654, DPYSL4, RBM5, SNRPA, TCFL5, RPS6, GLE1, CCDC30, RPL37, MS4A5, RSBN1, MAGEB1, KCNC1, PLPBP, MICU1,
SPIN2A, SRRM2, CNN1, SIGLEC8, ZNF221, TNFSF4, GNAI3, TLL1, ACSL6, PPARA, MTNR1A, ECHS1, PISD, SRPK2, GPR20, H2AX, MAGEC3, CLEC1B, ZNF268, THEM6, PTPN1, GPC4, SNX29P2, ZDHHC8BP, APPBP2,
PHACTR4, ABCA11P, GSAP, CYP2A13, DISC1, USH2A, TOMM40, RPN1, EDIL3, LAP3, LRRC40, DHRS1, PAX4, SHARPIN, FHL5, H4C5, IFI44, KIF20B, DIAPH2-AS1, PRKRIP1, MGAT4C, LOC100131825, NT5DC3, MARK2, AGFG1,
TRAPPC14, ZNF223, GOLGA6A, TRAV8-3, YJU2B, RUSC2, CPS1-IT1, GNAT3, ST3GAL6, VPS13C, SLC25A30, KRTAP1-3, INPP5E, BCL9, GRIK3, LMF2, TGIF1, KLKB1, PREX2, COL10A1, TLL2, ARMC7, H4C7, KCNE5, EXD2,
COX7C, VPS45, HRH4, ADAM15, MST1L, PABPN1, LMNA, ADRA1A, CYP3A43, INO80D, TLR1, DCUN1D4, LOC51145, ADAM5, LGALS13, TMEM8B, BMP4, MC2R, NAGLU, PSMD4, MTMR11, ZNF767P, NSUN7, CELA2B, METRN,
E2F4, MDFIC, SERPINB10, ICAM5, GABRA3, NMNAT2, OXA1L, MAT1A, BCO1, MYOF, BRCA2, MYO7B, APOC4, PDC, GSTM1, UBE2E1, OR5I1, RPS10, BTC, NPAT, BMP7, RNF41, CD300C, LINC00474, DGKZ

Gene list: LPAR6 knockdown 96h HT29
